Organism: Homo sapiens
Source: Harmonizome dataset LINCS L1000 CMAP Chemical Perturbation Consensus Signatures
Set type: small molecule perturbation
Association: gene-small molecule associations by differential expression of gene following small molecule perturbation
Measurement: gene expression by L1000 assay

Increased expression (59):
- SYNGR3 (synaptogyrin 3)
- IFFO1 (intermediate filament family orphan 1)
- NLRP1 (NLR family pyrin domain containing 1)
- ATP11A (ATPase phospholipid transporting 11A)
- CDC42 (cell division cycle 42)
- TSPAN14 (tetraspanin 14)
- IKZF1 (IKAROS family zinc finger 1)
- CFP (complement factor properdin)
- CBR3 (carbonyl reductase 3)
- GSTP1 (glutathione S-transferase pi 1)
- CFAP46 (cilia and flagella associated protein 46)
- CEL (carboxyl ester lipase)
- WASHC4 (WASH complex subunit 4)
- COPS7A (COP9 signalosome subunit 7A)
- LHFPL6 (LHFPL tetraspan subfamily member 6)
- LINC00939 (long independently transcribed non-coding RNA 939)
- ZBTB16 (zinc finger and BTB domain containing 16)
- ZC2HC1C (zinc finger C2HC-type containing 1C)
- SPARC (secreted protein acidic and cysteine rich)
- TPPP3 (tubulin polymerization promoting protein family member 3)
- MYF6 (myogenic factor 6)
- SFRP4 (secreted frizzled related protein 4)
- TJP2 (tight junction protein 2)
- TLR8 (toll like receptor 8)
- BICD2 (BICD cargo adaptor 2)
- PDGFRL (platelet derived growth factor receptor like)
- CCP110 (centriolar coiled-coil protein 110)
- USP48 (ubiquitin specific peptidase 48)
- MATN3 (matrilin 3)
- LILRA2 (leukocyte immunoglobulin like receptor A2)
- IGHMBP2 (immunoglobulin mu DNA binding protein 2)
- KERA (keratocan)
- MYH6 (myosin heavy chain 6)
- XIC (X chromosome inactivation center)
- RPH3AL (rabphilin 3A like (without C2 domains))
- PPP3CC (protein phosphatase 3 catalytic subunit gamma)
- SEMA3D (semaphorin 3D)
- GRP (gastrin releasing peptide)
- TLR5 (toll like receptor 5)
- PPP4R4 (protein phosphatase 4 regulatory subunit 4)
- LILRP2 (leukocyte immunoglobulin-like receptor pseudogene 2)
- TNNT3 (troponin T3, fast skeletal type)
- IPPK (inositol-pentakisphosphate 2-kinase)
- ASPN (asporin)
- EVI5 (ecotropic viral integration site 5)
- TPM3 (tropomyosin 3)
- XPO7 (exportin 7)
- CELA2A (chymotrypsin like elastase 2A)
- MAP3K1 (mitogen-activated protein kinase kinase kinase 1)
- SPTLC1 (serine palmitoyltransferase long chain base subunit 1)
- ANKRD28 (ankyrin repeat domain 28)
- GASK1B (golgi associated kinase 1B)
- CRY2 (cryptochrome circadian regulator 2)
- IFT140 (intraflagellar transport 140)
- SFRP5 (secreted frizzled related protein 5)
- EIF3F (eukaryotic translation initiation factor 3 subunit F)
- FBXO11 (F-box protein 11)
- TRHDE (thyrotropin releasing hormone degrading enzyme)
- ITGB6 (integrin subunit beta 6)

Decreased expression (44):
RPS4Y1 SUZ12 CCKAR BACE2 MEF2C EFR3B CYP4F12 RHOT1 SOCS7 FGFR2 BTNL3 PAICS TSHZ2 A1CF NR1I2 PLA2G7 NXPE4 CIB2 KLHL27 FOXF1 CHIT1 NHERF4 BMP4 FMO4 CFDP1
PDE1B CTSA TMEM212 NHLH1 MMP12 PLEK SLC7A10 TMEM132A LIPE TNPO2 ST3GAL4 CYP4F2 TYW1 SYN3 EPX TNIK ABCC6 CACFD1 APBB3

Gene set: BRD-K58087285
